Gene list: BRD-K87737963_CYT387_MCF10A_3_h_3.33_um
Species: Homo sapiens
Database: Harmonizome dataset LINCS L1000 CMAP Signatures of Differentially Expressed Genes for Small Molecules
Set type: small molecule perturbation
Association: gene-small molecule associations by differential expression of gene following small molecule perturbation
Measurement: gene expression by L1000 assay

Increased expression (30):
1060P11.3, APOE, CXCR4, CYB561, DCLK1, DSP, DUSP6, DVL1, EFHD1, EGR1, FGFR2, GSN, HES1, HLA-DMA, HLA-DPA1, HLA-DPB1, HLA-DQB1, KRT16, KRT17, KRT6B, LAPTM4B, NIBAN1, PAM, PFKL, PPP1R3C,
RGS1, S100A7, SERPINB3, SOX9, SPART

Decreased expression (35):
- TARP (TCR gamma alternate reading frame protein)
- SOX4 (SRY-box transcription factor 4)
- CASP1 (caspase 1)
- MID1 (midline 1)
- OLFM1 (olfactomedin 1)
- ID3 (inhibitor of DNA binding 3)
- ATP1A2 (ATPase Na+/K+ transporting subunit alpha 2)
- LBH (LBH regulator of Wnt signaling pathway)
- RHOBTB3 (Rho related BTB domain containing 3)
- YKT6 (YKT6 vesicular SNARE protein)
- PSMB8 (proteasome 20S subunit beta 8)
- BAG3 (BAG cochaperone 3)
- CAV1 (caveolin 1)
- SLC25A13 (solute carrier family 25 member 13)
- ID2 (inhibitor of DNA binding 2)
- VAV3 (vav guanine nucleotide exchange factor 3)
- CXCL3 (C-X-C motif chemokine ligand 3)
- SLC26A2 (solute carrier family 26 member 2)
- CREB1 (cAMP responsive element binding protein 1)
- C6orf62 (chromosome 6 open reading frame 62)
- RARRES1 (retinoic acid receptor responder 1)
- CEMIP (cell migration inducing hyaluronidase 1)
- IL6 (interleukin 6)
- CENPA (centromere protein A)
- SNAP25 (synaptosome associated protein 25)
- CCNF (cyclin F)
- CENPE (centromere protein E)
- WNT5A (Wnt family member 5A)
- SPINK1 (serine peptidase inhibitor Kazal type 1)
- AURKA (aurora kinase A)
- PEX11A (peroxisomal biogenesis factor 11 alpha)
- TXNL4B (thioredoxin like 4B)
- GBP2 (guanylate binding protein 2)
- TGIF1 (TGFB induced factor homeobox 1)
- PLK1 (polo like kinase 1)
